# Vascular Endothelial Cell-Enriched Genes PMID25700174

Organism: Mus musculus
Source: Enrichr library HDSigDB Mouse 2021
Set type: gene signatures collected for Huntington's disease research
Resource: https://www.hdinhd.org/

Genes (314):
Foxq1, Ccm2l, Tead2, Gpr4, Casp7, Ifnar1, Clec1a, Il2rg, Slc25a24, Dkk2, Serpinb9h, Nasp, Cd40, Akap13, Tcf7, Tmem252, Pgm2, Arhgef15, Rps19, Ptpn12, Ier5l, Tspan18, Tnfsf10, Maoa, Eogt,
Dach1, Nampt, Pggt1b, Adcy4, Smad1, Pclaf, Alas1, Degs2, Smc4, Man2a1, Kank4, Ccdc141, Ptprb, Aplnr, Unc45b, Gpcpd1, Fam13a, Bag3, Sema7a, Megf6, Bcl6b, Slc66a2, Kif5b, Slc16a1, Zap70,
Rbl1, Disp1, Scube2, Ankrd23, Tfrc, Kank3, Depp1, Tapbpl, Slc30a1, Map3k3, Tbc1d2, Rgl2, Lrrc8c, Foxl2, B4galt4, Flvcr2, Cchcr1, Mxd4, Emcn, Irf9, Hilpda, Fn1, Cd2ap, Sgms1, Kif26a,
Sox7, B3gnt2, Asb4, Fyco1, Fbln5, Pecam1, She, Acvrl1, Zfp69, Polk, Pelo, Dcun1d3, Slc7a1, Kcne3, Rpl23, Pvr, Prom1, Myct1, Edn3, Golim4, Itpr3, Pabpc1, Sgpp2, Egfl8, Btbd7,
Flt4, Ttc32, Scarf1, Lats2, Efr3b, Rnf125, Pkn3, N4bp3, Scarb1, Rapgef4, Ly75, Ets2, Bsg, Sh3glb1, Gimap8, Tpk1, Smurf2, Chd5, Sigirr, Isyna1, Vegfc, Midn, Spock2, Atp11c, Sipa1l2,
Eaf1, Ece1, Adamts10, Hspa12b, Kcp, Slc3a2, Cr1l, Kif23, Vsig10, Atp10d, Macf1, Piezo2, Rps6, Cxcl12, Shld1, Rps18, Ptprr, Spaar, Usp18, Flnb, Lmbr1l, Gata2, Colgalt2, Vgll4, Robo4,
Luzp1, Srgap1, Proser2, Palmd, Heg1, Pkd2, Card10, Pcdh12, Nebl, Mknk2, Chrnb1, Egfl7, Pir, Slc7a5, Ctsw, Fbln2, Ackr2, Lamb1, Tmem184b, Klf11, Map4k2, Ablim1, Grk5, Sox17, Cnot6l,
Kctd10, Slc6a6, Stra6, Zic3, Gpx7, Slc22a8, Rrp8, Erap1, Tpd52l1, Slco5a1, Ushbp1, Cyyr1, Inpp1, Cdc42ep3, Mospd1, Ephb4, Hmbox1, Sh2d3c, Ppfibp1, Rpl9, Itm2a, Crlf2, Tcf3, Itprip, Hipk3,
Cep85l, Noxo1, Nostrin, Slc38a5, Sox18, Hmcn1, Tesl2, Timeless, Rpl38, Rasip1, Arl4a, St8sia4, Nmi, Cd34, Adam10, Pik3r6, Ifit1bl1, Ctnnb1, Sp1, Acacb, Tmod3, Fam114a1, Layn, Jcad, Podxl,
Rps26, Fgd5, Eng, Stap2, Mmrn2, Sbno2, Pcdh1, Sptbn1, Myl12b, Bicra, Nomo1, Cthrc1, Dok4, Pgm5, Cdkn2b, Lef1, Slc35f2, Rhbdl2, Rpl27, Gimap4, Snai2, Cdh5, Shroom1, Tjp1, Stat1,
Tdrp, Hmgcs2, Apbb2, Ramp2, St6galnac2, Il1r1, Stt3a, Acer2, Ltbp4, Klhl5, Arhgef5, Adgrl4, Cldn5, Mnmip1, Stk38, Kdr, Fzd6, Cmtm8, Acin1, Plp2, Poll, Insr, Klf3, Prkd2, Kcnq1,
Ankrd37, Abcc6, Tmem88, Dennd3, Sox4, Cxcr4, Adgrf5, Reck, Etv6, Abhd2, Rpl11, Fbxl7, Prnd, Pglyrp1, Gabpb1, Axin2, Gimap3, Icam2, Igf1r, Lnx2, Apcdd1, Edn1, Lrch1, Tek, Abcc9,
Dusp11, Igfbp3, Ccdc125, Rai14, Vwa1, Tap1, Niban1, Arhgap27, Clic5, Svil, Rflnb, Flt1, Stard4, Prorp

Study: PMID:25700174
